# CRCGN015_HEPG2_48H:A24

Organism: Homo sapiens
Source: Harmonizome dataset Carcinogenome Chemical Perturbation Carcinogenicity Signatures
Set type: small molecule perturbation
Association: gene-small molecule perturbation associations by differential expression of gene following small molecule perturbation
Measurement: gene expression by L1000 assay

(4-chloro-2-methylphenoxy)acetic acid 11.84 um perturbation at 48 h in HEPG2 (Carcinogenome)

Increased expression (22):
- PACSIN3 (protein kinase C and casein kinase substrate in neurons 3)
- BAD (BCL2 associated agonist of cell death)
- GSTM2 (glutathione S-transferase mu 2)
- ADO (2-aminoethanethiol dioxygenase)
- FZD7 (frizzled class receptor 7)
- CSTPP1 (centriolar satellite-associated tubulin polyglutamylase complex regulator 1)
- KBTBD4 (kelch repeat and BTB domain containing 4)
- TIMP2 (TIMP metallopeptidase inhibitor 2)
- AGBL5 (AGBL carboxypeptidase 5)
- NUDT9 (nudix hydrolase 9)
- LYRM1 (LYR motif containing 1)
- PDGFRL (platelet derived growth factor receptor like)
- COQ8A (coenzyme Q8A)
- FIBP (FGF1 intracellular binding protein)
- MACROD1 (mono-ADP ribosylhydrolase 1)
- TLCD3A (TLC domain containing 3A)
- TCEA2 (transcription elongation factor A2)
- SACM1L (SAC1 like phosphatidylinositide phosphatase)
- ARFGAP2 (ARF GTPase activating protein 2)
- CKAP5 (cytoskeleton associated protein 5)
- ARHGAP19 (Rho GTPase activating protein 19)
- LTC4S (leukotriene C4 synthase)

Decreased expression (49):
CXADR YME1L1 DNAJA3 ADH5 BPHL MCC GTF2H3 SIDT1 ELP3 POC1B-GALNT4 HEMK2 MPHOSPH8 LNPEP RNASEL SYTL2 ERV3-1-ZNF117 RIPK1 PRR11 KLF3 UFM1 ABHD17B SPRING1 PGAM4 ISOC1 HP1BP3
RGPD2 CCNB1 GDI2 KLHL27 DND1 COG7 RB1 TRH MTPAP SP140L OR52A1 WAC ACTR3 WSB1 ZNF611 EFR3B RNF19A ARK2N POLR3F RHOB HYAL4 CEACAM1 ABHD18 GSTZ1
